Gene set: LJP005 A375 24H-crizotinib-3.33
Species: Homo sapiens
Database: Enrichr library LINCS L1000 Chem Pert
Set type: genes differentially expressed after treatment with a drug or compound
Resource: https://clue.io/

Up-regulated or higher (84):
- ADIRF (adipogenesis regulatory factor)
- AHR (aryl hydrocarbon receptor)
- ALDH5A1 (aldehyde dehydrogenase 5 family member A1)
- ANXA4 (annexin A4)
- ARNT2 (aryl hydrocarbon receptor nuclear translocator 2)
- ASS1 (argininosuccinate synthase 1)
- ATF3 (activating transcription factor 3)
- BAX (BCL2 associated X, apoptosis regulator)
- BEX4 (brain expressed X-linked 4)
- BTG2 (BTG anti-proliferation factor 2)
- CCL20 (C-C motif chemokine ligand 20)
- CD47 (CD47 molecule)
- CD55 (CD55 molecule (Cromer blood group))
- CDKN1A (cyclin dependent kinase inhibitor 1A)
- CEBPD (CCAAT enhancer binding protein delta)
- CES2 (carboxylesterase 2)
- COMP (cartilage oligomeric matrix protein)
- CX3CR1 (C-X3-C motif chemokine receptor 1)
- CYP51A1 (cytochrome P450 family 51 subfamily A member 1)
- DDB2 (damage specific DNA binding protein 2)
- DHCR24 (24-dehydrocholesterol reductase)
- DNMT3A (DNA methyltransferase 3 alpha)
- ERBB4 (erb-b2 receptor tyrosine kinase 4)
- FDFT1 (farnesyl-diphosphate farnesyltransferase 1)
- FGFR2 (fibroblast growth factor receptor 2)
- FST (follistatin)
- GALC (galactosylceramidase)
- GMPR (guanosine monophosphate reductase)
- GPNMB (glycoprotein nmb)
- GRB7 (growth factor receptor bound protein 7)
- GREM1 (gremlin 1, DAN family BMP antagonist)
- H2AC6 (H2A clustered histone 6)
- H2BC12 (H2B clustered histone 12)
- H2BC12L (H2B clustered histone 12 like)
- H2BC5 (H2B clustered histone 5)
- HMGCR (3-hydroxy-3-methylglutaryl-CoA reductase)
- HMGCS1 (3-hydroxy-3-methylglutaryl-CoA synthase 1)
- HSD17B7 (hydroxysteroid 17-beta dehydrogenase 7)
- ID4 (inhibitor of DNA binding 4)
- IDI1 (isopentenyl-diphosphate delta isomerase 1)
- IER5 (immediate early response 5)
- IFI6 (interferon alpha inducible protein 6)
- IL1B (interleukin 1 beta)
- INSIG1 (insulin induced gene 1)
- ITGBL1 (integrin subunit beta like 1)
- LAMB3 (laminin subunit beta 3)
- LCN2 (lipocalin 2)
- LDLR (low density lipoprotein receptor)
- LIMCH1 (LIM and calponin homology domains 1)
- LPAR6 (lysophosphatidic acid receptor 6)
- MAF (MAF bZIP transcription factor)
- MECOM (MDS1 and EVI1 complex locus)
- MSMO1 (methylsterol monooxygenase 1)
- NGRN (neugrin, neurite outgrowth associated)
- NR4A2 (nuclear receptor subfamily 4 group A member 2)
- NSG1 (neuronal vesicle trafficking associated 1)
- NUPR1 (nuclear protein 1, transcriptional regulator)
- OLFM4 (olfactomedin 4)
- PCSK6 (proprotein convertase subtilisin/kexin type 6)
- PRUNE2 (prune homolog 2 with BCH domain)
- PTGS1 (prostaglandin-endoperoxide synthase 1)
- PTP4A1 (protein tyrosine phosphatase 4A1)
- RETREG1 (reticulophagy regulator 1)
- RFTN1 (raftlin, lipid raft linker 1)
- RHOV (ras homolog family member V)
- RIPK4 (receptor interacting serine/threonine kinase 4)
- RPS6KA2 (ribosomal protein S6 kinase A2)
- SAMSN1 (SAM domain, SH3 domain and nuclear localization signals 1)
- SC5D (sterol-C5-desaturase)
- SCGB1D2 (secretoglobin family 1D member 2)
- SCGB2A1 (secretoglobin family 2A member 1)
- SESN1 (sestrin 1)
- SLC16A6 (solute carrier family 16 member 6)
- SLC1A4 (solute carrier family 1 member 4)
- SLC2A6 (solute carrier family 2 member 6)
- SNAI2 (snail family transcriptional repressor 2)
- SQLE (squalene epoxidase)
- ST6GALNAC5 (ST6 N-acetylgalactosaminide alpha-2,6-sialyltransferase 5)
- TFRC (transferrin receptor)
- TRIM22 (tripartite motif containing 22)
- UFM1 (ubiquitin fold modifier 1)
- XIST (X inactive specific transcript)
- ZMAT3 (zinc finger matrin-type 3)
- ZNF423 (zinc finger protein 423)

Down-regulated or lower (66):
ALDH1A1, ANP32E, ASF1B, ATAD2, BRCA1, BUB1, CCNA2, CCNF, CDC25A, CDKN3, CENPA, CENPE, CEP55, CIT, COL3A1, COL5A2, CXCL12, DKK1, DLGAP5, DTL, DUT, EXO1, EZH2, FABP5, GINS2,
GPER1, GTSE1, HELLS, HJURP, HMGB2, HOXC6, KIF11, KIF14, KIF15, KIF18B, KIF20A, KIF4A, LMNB1, LMNB2, MCM10, MCM4, MCM5, MELK, MKI67, MLLT11, MYBL2, NCAPG, NCAPG2, NSD2, NUSAP1,
PCLAF, POLE2, RELN, RGS2, RRBP1, RRM2, SHCBP1, SPC25, STMN1, SUV39H1, TACC3, TIMELESS, TOP2A, TPX2, TTK, TUBB6
